Gene list: CRCGN015_MCF10A.TP53.M_24H:L06
Species: Homo sapiens
Database: Harmonizome dataset Carcinogenome Chemical Perturbation Carcinogenicity Signatures
Description: n-phenyl-p-phenylenediamine.hcl 10.98 um perturbation at 24 h in MCF10A.TP53.M (Carcinogenome)
Set type: small molecule perturbation
Association: gene-small molecule perturbation associations by differential expression of gene following small molecule perturbation
Measurement: gene expression by L1000 assay

Increased expression (81):
- CASP2 (caspase 2)
- MTA2 (metastasis associated 1 family member 2)
- OXSR1 (oxidative stress responsive kinase 1)
- RELB (RELB proto-oncogene, NF-kB subunit)
- STK10 (serine/threonine kinase 10)
- GATA3 (GATA binding protein 3)
- STT3A (STT3 oligosaccharyltransferase complex catalytic subunit A)
- CHN1 (chimerin 1)
- SSR3 (signal sequence receptor subunit 3)
- ZNF451 (zinc finger protein 451)
- EIF2S3 (eukaryotic translation initiation factor 2 subunit gamma)
- NFKB1 (nuclear factor kappa B subunit 1)
- MAP2K5 (mitogen-activated protein kinase kinase 5)
- HDHD5 (haloacid dehalogenase like hydrolase domain containing 5)
- EPHB2 (EPH receptor B2)
- FAM131A (family with sequence similarity 131 member A)
- OSTF1 (osteoclast stimulating factor 1)
- PRR7 (proline rich 7, synaptic)
- IFI6 (interferon alpha inducible protein 6)
- TMSB15B (thymosin beta 15B)
- CEPT1 (choline/ethanolamine phosphotransferase 1)
- HNRNPL (heterogeneous nuclear ribonucleoprotein L)
- TOPBP1 (DNA topoisomerase II binding protein 1)
- NUTF2 (nuclear transport factor 2)
- ZNF672 (zinc finger protein 672)
- KIF21B (kinesin family member 21B)
- REL (REL proto-oncogene, NF-kB subunit)
- HAUS2 (HAUS augmin like complex subunit 2)
- HEXB (hexosaminidase subunit beta)
- GSTZ1 (glutathione S-transferase zeta 1)
- TLCD3A (TLC domain containing 3A)
- EPPK1 (epiplakin 1)
- RIPOR1 (RHO family interacting cell polarization regulator 1)
- KLK1 (kallikrein 1)
- CLCA1 (chloride channel accessory 1)
- PRDM11 (PR/SET domain 11)
- AMZ2 (archaelysin family metallopeptidase 2)
- ACBD3 (acyl-CoA binding domain containing 3)
- LSP1 (lymphocyte specific protein 1)
- CWF19L1 (CWF19 like cell cycle control factor 1)
- MDM4 (MDM4 regulator of p53)
- CHP2 (calcineurin like EF-hand protein 2)
- ICAM2 (intercellular adhesion molecule 2)
- PPIB (peptidylprolyl isomerase B)
- RBBP5 (RB binding protein 5, histone lysine methyltransferase complex subunit)
- SRC (SRC proto-oncogene, non-receptor tyrosine kinase)
- DUSP8 (dual specificity phosphatase 8)
- RFPL3 (ret finger protein like 3)
- TRABD (TraB domain containing)
- SRSF6 (serine and arginine rich splicing factor 6)
- PRR3 (proline rich 3)
- EIF5AL1 (eukaryotic translation initiation factor 5A like 1)
- BTBD1 (BTB domain containing 1)
- PITX3 (paired like homeodomain 3)
- PDGFRB (platelet derived growth factor receptor beta)
- HNRNPH1 (heterogeneous nuclear ribonucleoprotein H1)
- VIPR1 (vasoactive intestinal peptide receptor 1)
- STRN3 (striatin 3)
- CDX2 (caudal type homeobox 2)
- NFX1 (nuclear transcription factor, X-box binding 1)
- RFPL2 (ret finger protein like 2)
- GRB7 (growth factor receptor bound protein 7)
- CD207 (CD207 molecule)
- DMBT1 (deleted in malignant brain tumors 1)
- RPS6KA5 (ribosomal protein S6 kinase A5)
- DCAF4 (DDB1 and CUL4 associated factor 4)
- DNAAF3 (dynein axonemal assembly factor 3)
- GRK6 (G protein-coupled receptor kinase 6)
- DAGLA (diacylglycerol lipase alpha)
- RAB31 (RAB31, member RAS oncogene family)
- CCRL2 (C-C motif chemokine receptor like 2)
- LY9 (lymphocyte antigen 9)
- INCENP (inner centromere protein)
- EPS8L3 (EPS8 signaling adaptor L3)
- MUC2 (mucin 2, oligomeric mucus/gel-forming)
- TDP1 (tyrosyl-DNA phosphodiesterase 1)
- REG3A (regenerating family member 3 alpha)
- FOXN3 (forkhead box N3)
- PLEK (pleckstrin)
- EHBP1L1 (EH domain binding protein 1 like 1)
- PGF (placental growth factor)

Decreased expression (67):
TXNDC9, POLR2I, TRAPPC3, POLR2K, GRWD1, NSDHL, COX6B1, TBCB, ANKRD10, CETN2, UNC50, HOXA5, MRPS15, ACAA1, SEMA4C, EIF5B, CANT1, TMEM147, GOLGA7, LIPT1, TLE1, ZNF146, COX5B, SPAG1, ATP6AP1,
COX6A1, LIN37, PPL, LMAN2L, MEAF6, SF3A3, NAA10, CAPNS1, ANKRD46, THAP1, FBXO3, PPM1G, EMD, VAMP8, ZNF444, ORC4, GPATCH1, ZNF761, ZNF205, UQCR10, SDHAF1, RETREG3, ARL5A, MSRB1, DECR1,
TMEM132A, SSR4, ZNF593, CDC50A, F7, NDUFA13, NDUFA3, GABARAPL1, LAMTOR5, RPS5, RIC8A, QSOX1, CARMIL1, TMEM127, LZTFL1, NDUFS5, ZNHIT1
